Organism: Homo sapiens
Source: Harmonizome dataset Tahoe Therapeutics Tahoe 100M Perturbation Atlas
Set type: drug perturbation
Association: gene-drug perturbation associations by differential expression of gene following drug perturbation
Measurement: gene expression by RNA-seq

Increased expression (100):
DSPP, FN1, SAMD4A, PLCB1, C3, SVIL, ITGA2, DCBLD2, EHBP1, DST, FAT1, SPTBN1, GPC6, VCL, FRMD5, PEG3, MYH9, LMCD1, HIVEP2, MAML2, CRIM1, NKD1, FAM107B, ITGB1, FLNA,
SLC38A2, DOCK4, STAT1, ASPH, RNF213, ATXN1, PTCHD4, SLC2A3, INTS6, SPATS2L, LIMS1, ASAP2, LCOR, RIGI, BCL2L1, FHL2, UBASH3B, CHST15, ABTB3, CCN2, PTPRN2, ITGA6, PDLIM5, RAD51B, VMP1,
MCL1, SNTB1, SRRM2, ANO6, OSBPL10, SPTAN1, DNAH17, THBS1, PPP3CA, MACF1, KRT23, ALPK2, GRB10, LRRTM4, SORBS1, ITPR2, ZBTB38, FLNB, UBC, SP100, AHNAK, JUN, PITPNC1, FOXP1, TBC1D5,
EXT1, MYO1E, APLP2, CTSB, ZC3HAV1, RASA2, TPM1, MBNL2, LMO7, SMURF2, LPP, KALRN, BCAR3, EXOC6B, GLIPR1, UTRN, MYO5B, RUNX1, TLE4, FERMT2, FMNL2, ROCK2, TNS3, JAG1, SMG1

Decreased expression (100):
- SERPINE1 (serpin family E member 1)
- FNDC3B (fibronectin type III domain containing 3B)
- TPT1 (tumor protein, translationally-controlled 1)
- RPS6 (ribosomal protein S6)
- ACSL4 (acyl-CoA synthetase long chain family member 4)
- HSP90B1 (heat shock protein 90 beta family member 1)
- MT2A (metallothionein 2A)
- GPC3 (glypican 3)
- APOA2 (apolipoprotein A2)
- RPLP1 (ribosomal protein lateral stalk subunit P1)
- RPL37A (ribosomal protein L37a)
- SERPINA1 (serpin family A member 1)
- RPS24 (ribosomal protein S24)
- RPL35A (ribosomal protein L35a)
- RPL11 (ribosomal protein L11)
- ZMYND8 (zinc finger MYND-type containing 8)
- FTL (ferritin light chain)
- AHSG (alpha 2-HS glycoprotein)
- HSPD1 (heat shock protein family D (Hsp60) member 1)
- RPS8 (ribosomal protein S8)
- RPS12 (ribosomal protein S12)
- RPL34 (ribosomal protein L34)
- TFPI (tissue factor pathway inhibitor)
- RPLP0 (ribosomal protein lateral stalk subunit P0)
- HSP90AB1 (heat shock protein 90 alpha family class B member 1)
- EML4 (EMAP like 4)
- VPS54 (VPS54 subunit of GARP complex)
- RPS19 (ribosomal protein S19)
- TIMP1 (TIMP metallopeptidase inhibitor 1)
- NAP1L1 (nucleosome assembly protein 1 like 1)
- MARCKS (myristoylated alanine rich protein kinase C substrate)
- RPL31 (ribosomal protein L31)
- TMSB10 (thymosin beta 10)
- GNAS (GNAS complex locus)
- ERRFI1 (ERBB receptor feedback inhibitor 1)
- RBM39 (RNA binding motif protein 39)
- WDR45B (WD repeat domain 45B)
- SCD (stearoyl-CoA desaturase)
- AFDN (afadin, adherens junction formation factor)
- NDRG1 (N-myc downstream regulated 1)
- RPL23 (ribosomal protein L23)
- PABPC1 (poly(A) binding protein cytoplasmic 1)
- HMGA1 (high mobility group AT-hook 1)
- RPL37 (ribosomal protein L37)
- HSPA5 (heat shock protein family A (Hsp70) member 5)
- APOE (apolipoprotein E)
- RPL9 (ribosomal protein L9)
- FBF1 (Fas binding factor 1)
- SDC4 (syndecan 4)
- PTTG1IP (PTTG1 interacting protein)
- RACK1 (receptor for activated C kinase 1)
- HSP90AA1 (heat shock protein 90 alpha family class A member 1)
- AMBP (alpha-1-microglobulin/bikunin precursor)
- IGF2 (insulin like growth factor 2)
- RPS21 (ribosomal protein S21)
- RAB1A (RAB1A, member RAS oncogene family)
- GAPDH (glyceraldehyde-3-phosphate dehydrogenase)
- GDF15 (growth differentiation factor 15)
- DDIT4 (DNA damage inducible transcript 4)
- EIF3A (eukaryotic translation initiation factor 3 subunit A)
- RPS27A (ribosomal protein S27a)
- IGFBP1 (insulin like growth factor binding protein 1)
- SLC38A1 (solute carrier family 38 member 1)
- RPS3 (ribosomal protein S3)
- BIRC6 (baculoviral IAP repeat containing 6)
- MAP3K2 (mitogen-activated protein kinase kinase kinase 2)
- RPS29 (ribosomal protein S29)
- SLC7A2 (solute carrier family 7 member 2)
- ERO1A (endoplasmic reticulum oxidoreductase 1 alpha)
- RPL12 (ribosomal protein L12)
- RRBP1 (ribosome binding protein 1)
- ELL2 (elongation factor for RNA polymerase II 2)
- KDM3A (lysine demethylase 3A)
- ARID4B (AT-rich interaction domain 4B)
- RPS23 (ribosomal protein S23)
- ROBO1 (roundabout guidance receptor 1)
- PNRC1 (proline rich nuclear receptor coactivator 1)
- ATP1B1 (ATPase Na+/K+ transporting subunit beta 1)
- RNF19A (ring finger protein 19A, RBR E3 ubiquitin protein ligase)
- MSI2 (musashi RNA binding protein 2)
- MDM2 (MDM2 proto-oncogene)
- CAMK2N1 (calcium/calmodulin dependent protein kinase II inhibitor 1)
- PERP (p53 apoptosis effector related to PMP22)
- INSIG2 (insulin induced gene 2)
- LDHA (lactate dehydrogenase A)
- SESTD1 (SEC14 and spectrin domain containing 1)
- CP (ceruloplasmin)
- RBPJ (recombination signal binding protein for immunoglobulin kappa J region)
- GOLGA4 (golgin A4)
- RPL28 (ribosomal protein L28)
- PTPN12 (protein tyrosine phosphatase non-receptor type 12)
- TRIM26 (tripartite motif containing 26)
- RPL26 (ribosomal protein L26)
- ZFAND3 (zinc finger AN1-type containing 3)
- BHLHE40 (basic helix-loop-helix family member e40)
- RPL10A (ribosomal protein L10a)
- RPS25 (ribosomal protein S25)
- TOMM20 (translocase of outer mitochondrial membrane 20)
- RBM25 (RNA binding motif protein 25)
- IER3 (immediate early response 3)

Gene set: Pyridoxine (hydrochloride)_HepG2/C3A
Pyridoxine (hydrochloride) perturbation in HepG2/C3A cell line (Tahoe Therapeutics)
